# BE-45-UU35_0.1uM

Organism: Homo sapiens
Source: Harmonizome dataset NIBR DRUG-seq U2OS MoA Box Gene Expression Profiles
Set type: drug perturbation
Association: gene-drug perturbation associations by differential expression of gene following drug perturbation
Measurement: gene expression by RNA-seq

Dose=0.1uM, N-(2-aminoethyl)isoquinoline-5-sulfonamide, Inhibitors of Signal Transduction Pathways;cAMP-Dependent Protein Kinase (PKA) Inhibitors targeting PRKACA (Novartis, 3544)

Increased expression (4):
MYL6 RPLP2 HSPB1 CABP1

Decreased expression (2):
- JPT1 (Jupiter microtubule associated homolog 1)
- PDCD6IP (programmed cell death 6 interacting protein)

Link: https://pubchem.ncbi.nlm.nih.gov/compound/3544
